Gene set: LJP006 PC3 24H-palbociclib-3.33
Species: Homo sapiens
Database: Enrichr library LINCS L1000 Chem Pert
Set type: genes differentially expressed after treatment with a drug or compound
Resource: https://clue.io/

Up-regulated or higher (59):
- TCIM (transcriptional and immune response regulator)
- TNFRSF10B (TNF receptor superfamily member 10b)
- ATP6V1D (ATPase H+ transporting V1 subunit D)
- IGFBP2 (insulin like growth factor binding protein 2)
- ACSF2 (acyl-CoA synthetase family member 2)
- ECM1 (extracellular matrix protein 1)
- MLPH (melanophilin)
- ZFP36L2 (ZFP36 like 2 zinc finger CCCH-type)
- CEACAM6 (CEA cell adhesion molecule 6)
- CLIC3 (CLIC family member 3)
- KRT23 (keratin 23)
- MVP (major vault protein)
- IGKV4-1 (immunoglobulin kappa variable 4-1)
- IGLJ3 (immunoglobulin lambda joining 3)
- CCN2 (cellular communication network factor 2)
- SCGB2A2 (secretoglobin family 2A member 2)
- IGHM (immunoglobulin heavy constant mu)
- SYNGR2 (synaptogyrin 2)
- SLC1A1 (solute carrier family 1 member 1)
- SCGB2A1 (secretoglobin family 2A member 1)
- PFKL (phosphofructokinase, liver type)
- GREM1 (gremlin 1, DAN family BMP antagonist)
- GPX2 (glutathione peroxidase 2)
- ARNT2 (aryl hydrocarbon receptor nuclear translocator 2)
- INHBB (inhibin subunit beta B)
- POU2AF1 (POU class 2 homeobox associating factor 1)
- CLIC5 (CLIC family member 5)
- JUP (junction plakoglobin)
- ANK3 (ankyrin 3)
- PIK3C2B (phosphatidylinositol-4-phosphate 3-kinase catalytic subunit type 2 beta)
- SPRY1 (sprouty RTK signaling antagonist 1)
- DCN (decorin)
- IGFBP3 (insulin like growth factor binding protein 3)
- PROM1 (prominin 1)
- IGHD (immunoglobulin heavy constant delta)
- TM4SF1 (transmembrane 4 L six family member 1)
- XIST (X inactive specific transcript)
- MYLK (myosin light chain kinase)
- CD40 (CD40 molecule)
- ST6GALNAC5 (ST6 N-acetylgalactosaminide alpha-2,6-sialyltransferase 5)
- CD55 (CD55 molecule (Cromer blood group))
- MUC16 (mucin 16, cell surface associated)
- KLK10 (kallikrein related peptidase 10)
- ALDOC (aldolase, fructose-bisphosphate C)
- COMT (catechol-O-methyltransferase)
- GULP1 (GULP PTB domain containing engulfment adaptor 1)
- LDOC1 (LDOC1 regulator of NFKB signaling)
- GAS1 (growth arrest specific 1)
- C1orf116 (chromosome 1 open reading frame 116)
- HLA-DQA1 (major histocompatibility complex, class II, DQ alpha 1)
- GJA1 (gap junction protein alpha 1)
- PERP (p53 apoptosis effector related to PMP22)
- PRR15L (proline rich 15 like)
- MSRA (methionine sulfoxide reductase A)
- PLXNB2 (plexin B2)
- MX1 (MX dynamin like GTPase 1)
- LXN (latexin)
- RFTN1 (raftlin, lipid raft linker 1)
- TFRC (transferrin receptor)

Down-regulated or lower (68):
ADRB2, ANP32E, ASPM, AURKA, AURKB, BEX1, BIRC5, BUB1, CA12, CASP1, CCNA2, CCNE2, CCNF, CCP110, CDC20, CDC25A, CDKN2C, CDKN3, CENPA, CENPE, CEP55, CX3CR1, DBF4, DLGAP5, EZH2,
FBXO5, FOXM1, GINS2, GMNN, GTSE1, H2AZ2, HIRA, HMGB2, HMMR, ING3, JADE2, KIF11, KIF14, KIF15, KIF20A, KIF23, KIF4A, LMNB1, MAD2L1, MKI67, MYBL1, MYBL2, NCAPG, NCAPG2, NDC80,
NEK2, NEMP1, NETO2, NSD2, NUSAP1, PAXIP1, PBK, PLK1, PRC1, PSRC1, SPARC, SPC25, STMN1, TMT1A, TOP2A, UBE2C, UBE2S, YKT6
